Set: RPS6KA2 knockdown 96h HCC515
Species: Homo sapiens
Database: Enrichr library L1000 Kinase and GPCR Perturbations
Set type: genes differentially expressed after knockdown, knockout, mutation or overexpression of the named gene
Resource: https://clue.io/

Up-regulated or higher (300):
AASS, ABCE1, ACKR5, ACTB, AEN, ALPL, AOC4P, AP1G1, ARCN1, ARFGAP2, ARHGAP10, ARHGAP11A, ARPC5L, ATAT1, ATG3, ATP1A3, ATP5PD, AURKAIP1, B4GALT6, BCL2, BCL2L11, BET1L, BICDL1, BNC2, BRD8,
BRF1, BUD31, C1GALT1, C2CD3, CACNA2D1, CADM4, CALR, CATSPERB, CBLN1, CCDC181, CCDC92, CCNF, CD151, CD93, CDC25B, CDC6, CDH4, CEP63, CEP68, CHKA, CHORDC1, CITED2, CLIC2, COMP, COQ8A,
CORO7, COX7C, CPLX2, CRYGA, CSE1L, CSF2RA, CSNK1D, CXCR5, CYB5R3, CYP2R1, CYP39A1, CYTH3, DBI, DCP2, DCTN2, DGLUCY, DHDDS, DHRS3, DICER1, DLC1, DLEU2, DLG5, DLGAP5, DLST, DONSON,
DPM2, DPYSL4, DSCC1, DTX2, DUSP13B, DUSP7, DUT, EEF1AKMT3, EHD4, EIF3E, EIF4A1, EPAS1, EPHB6, EPPIN, ERAP1, ESYT1, ETNK2, ETNPPL, ETV6, EXOSC10, FAM107A, FAM120C, FAM86C1P, FBXO41, FOXD1,
FPGS, FRMD4B, FTL, FUBP1, G3BP1, GADD45GIP1, GOLGA8A, GOLGA8B, GPR176, GRIA1, GRIN2D, GRM8, GUSB, H2AC18, H4C1, H4C13, HCFC1R1, HCG4, HELLS, HEMK1, HGC6.3, HMGB2, HNF1A, HNRNPF, HOOK2,
HOXD3, ICAM3, IL5RA, INSIG1, ISYNA1, JAK3, KANSL3, KAT6B, KCND2, KCNH4, KCNIP1, KDSR, KLHL29, LCMT2, LGALS13, LIG3, LOC257152, LOC284244, LOC400084, LOC92249, LRAT, LSM7, MAGEB3, MAML3, MAPK4,
MAPK8, MARF1, MARK4, MCM3AP-AS1, MCM5, METTL4, MICALL2, MPC2, MRFAP1L1, MS4A1, MSH3, MST1R, MYCNOS, MYH9, NCK2, NDUFV2, NEUROD4, NF1, NFATC1, NFYA, NIN, NLGN1, NME5, NPDC1, NT5M,
NUMA1, OAZ1, ODR4, OR52A1, OR7A17, OR7E24, PARP11, PATJ, PAXBP1, PCDHGA10, PCDHGA8, PDGFB, PELO, PFN1, PHC3, PHOX2A, PILRB, PLCL1, PMS2P5, POLR2D, PPARGC1A, PPIA, PPIP5K1, PPP3CB, PQBP1,
PSCA, PTBP1, PTCD3, PTCH2, PTGES3, PTMA, PYCR1, PYGO1, QTMAN, RAB11A, RAB11FIP2, RAD51, RALBP1, RAP1B, RASSF4, RERGL, RFC1, RND2, RNPEP, RPN1, RPS19, S1PR1, SARDH, SBF1, SCN8A,
SCRG1, SELPLG, SH2B2, SH3GLB2, SHLD2, SHMT1, SLC26A6, SLC27A3, SLC30A3, SLC43A1, SLC43A3, SLITRK3, SMG6, SNAP91, SNRPD3, SNX19, SORBS1, SPAG11A, SPATA6, SPIB, SPIN2A, SPOP, SPTAN1, SRM, SRP72,
SRRM1, SRRM2, SRSF3, SSH3, SSX7, ST8SIA4, STEAP1, STEAP4, STOM, STRADA, SUZ12P1, SYNE2, TAF5L, TCAF1, TCIRG1, TMEM156, TMPRSS5, TMSB10, TNFRSF9, TNNT2, TRANK1, TRIM33, TSPAN4, TUBG1, TUBGCP3,
USP48, USP7, VDAC1, VGLL3, VIPR2, WDR41, WRAP53, XPC, YWHAB, ZCCHC4, ZMYM3, ZNF10, ZNF136, ZNF160, ZNF207, ZNF234, ZNF268, ZNF280B, ZNF280D, ZNF354A, ZNF430, ZNF442, ZNF611, ZNF665, ZP2

Down-regulated or lower (300):
EDN2 SCAND2P YBX2 PRRG3 CEBPB SP1 ABT1 MC5R ANAPC13 MOCS1 GEMIN7 CYP2U1 GP1BB NECTIN1 ABO TCF3 WDR26 CHST11 POU6F1 PPP2R5D TFR2 TPSD1 TRHR WDR55 TMEM259
ZNF771 PPARD ZNF787 PYY CYP4F12 TRAPPC3 KIR2DS2 PDIA2 MOXD1 ROBO4 ZNF814 CD40LG TNK1 IRF2BP1 CACNA1E AKAP5 WDR25 GJA8 GABRA4 ZNF335 EFCAB14 HDC HAL TAPT1 EHMT1
RPL31 DDX47 GRPR PTPRN ZBTB7B PLA2G2F MARK3 STXBP6 BMP15 FBXO28 SSTR5 HMHB1 AVPR1A WNT6 CACNA1I PCDHA2 SIRT2 TEC TUSC2 CAMK2A CCKAR KCNJ14 STAP1 PSMD2 CORO2A
RPAIN MIER2 HOXA2 GNRH2 NPY5R DND1 TRIM15 RTEL1 FOXRED2 KYAT1 CALB1 MYO7B APOL5 MUC6 CCS NEUROD6 CIRSR JPH3 B3GALT1 DOK3 SRPX2 PCSK6 KCNQ4 LMO1 CAAP1
BNIP1 CYP7B1 HCRTR2 ZSWIM1 ZNF223 RERE ATP6V0C LHX3 MRPS18C PDE6A TRAPPC13 EFNA2 NPTX2 FGF16 SCN10A CACNG2 RGR ARL5A MAGOH2P THAP3 MARK2 HAND2 LIM2 MADCAM1 KIR2DS1
ATP6V1F PGPEP1 ARFGAP1 HIF1A TOP3A CDK5 ALDH3B2 ST3GAL1 HTR3B CEACAM3 NEUROD2 PFDN6 SARS1 CAMK1G KCNJ4 NYX ABCF2 KCNA2 KIR3DL3 PKLR COL19A1 TRIM23 ZBTB22 HCRT IGHV5-78
DAB1 BMP5 TIMELESS UBXN1 ASIC4 CEMP1 PHF11 CDH8 AGPAT2 DTX3 TACR1 KIR2DL2 CDS2 YWHAH-AS1 KLHDC10 GOLGA8G DOK2 ADM H2BC3 DZANK1 NACAD SCAMP5 LHFPL2 DSCAM KCNS1
GNAO1 SLC18A3 MAP3K10 IL12RB1 PAX8 BTAF1 AVP PCDHGA3 MLN NCLN MAP4K2 RPS6KA6 SETDB1 CPA1 SLC35G2 ALLC FAM89B TPPP3 CACNA1F NABP2 PRORP LILRB3 LZTR1 HSPB6 SFTPD
CHRNE RAB3GAP2 NDUFA13 SLC66A1 ADRB2 AMIGO2 SNPH DENND1B GPR45 MAPRE3 TAF4 HPGDS ESS2 SLC7A5 OR3A1 RND3 SPATA2 PRKCG RPS3 CD6 EFR3B CDC14A GABRQ TBX4 TIMP1
P2RX6 KDM4C C3orf36 PGC SDC1 N4BP3 OR11A1 VIM TSR1 TMPRSS4 UBE2M GOLIM4 TRPV5 CD63 FARSA PRX TIMP3 N4BP2L2-IT2 ZCWPW1 PEX5L SLC35C1 RAPGEF3 ST7L TCP10L GABRA1
VPS53 GRIK4 KCNQ1DN JOSD1 SLC19A4P HOXA6 CRABP1 HAUS6 PCDHB1 PALB2 ZNF276 AIPL1 SLC38A1 PLEKHA5 ANKEF1 BARX2 GCK KCNJ1 LDHC CNTRL DOHH ADCYAP1R1 TMEM8B SLC9A3 CRYBB1
IBA57 DNAJC22 ERICH1 ECH1 CAMKV ARFRP1 SPTLC1 EDA GHSR NTNG1 ALOXE3 DNASE1L2 SLC17A4 KRT38 DUS1L TMUB2 LTA NPEPL1 WDR59 NDUFA9 SAG OCM2 ZFP36L2 EMX1 FGD6
